GAD2
Homo sapiens, Harmonizome dataset LINCS L1000 CMAP CRISPR Knockout Consensus Signatures

glutamate decarboxylase 2 (pancreatic islets and brain, 65kDa). This gene encodes one of several forms of glutamic acid decarboxylase, identified as a major autoantigen in insulin-dependent diabetes. The enzyme encoded is responsible for catalyzing the production of gamma-aminobutyric acid from L-glutamic acid. A pathogenic role for this enzyme has been identified in the human pancreas since it has been identified as an autoantibody and an autoreactive T cell target in insulin-dependent diabetes. This gene may also play a role in the stiff man syndrome. Alternative splicing results in multiple transcript variants that encode the same protein. [provided by RefSeq, Oct 2008] (NCBI Entrez Gene Database, 2572)

Link: https://ncbi.nlm.nih.gov/gene/2572
Set type: gene perturbation
Association: gene-gene associations by differential expression of gene A following perturbation of gene B
Measurement: gene expression by L1000 assay

Increased expression (249):
CXCL5 NFKBIE CRYAB TM4SF1 MAP7 EREG MAGEA3 SLC7A11 H1-0 ACTA1 PPP1R13B HMOX1 TNNI2 TNNT1 MYL2 MYH2 MYBPC1 BTF3P11 TNFAIP3 RELB ETFB MYOT RNF128 ZNF91 CKM
EEF1A2 TPM4 PPIF TGFBR2 ABCB1 LGALS2 CCL21 MYL1 PRKCZ TTN LBH TNNC1 MB SLN LYZ TNNC2 AREG COQ8A DES KLHL41 COL9A3 CYBA SLC7A5 SERPINB5 SLC38A1
CRIP1 BIK CTSH ALDH3A1 CNOT7 TNNI1 MT1X PMEPA1 PLK1 P2RX5 PKM ENO3 CST3 LDB3 TGFBI TNS3 TPM3 CTSB DMAC2L TMEM243 RNH1 YIPF5 PFKFB3 KRAS NNMT
DHRS2 AMDHD2 GATA6 PDLIM4 KRT14 AOPEP SMPX IL18 CSRP3 GOLT1B COXFA4L2 NPEPL1 RPA3 KLK6 GSN TCAP CCL20 PDE4DIP BTG1 CXCL9 LTBP2 RBM34 SIK1 RGS13 TGFA
METRN UPP1 PCK2 MYRF HSPB1 NDRG2 CCNA2 PDZK1 AMIGO2 CD3D FN1 GRN TNFAIP6 TMEM38B FABP7 ZBED2 ATP2A1 PSPH PTER SLC39A14 NRIP3 CRIP2 TPPP3 AGT IL7R
THAP11 HACD1 AKR1C3 ISG20 KLK10 TFF2 CTSZ NDRG1 MYL6B PCSK1N CD59 CDKN1A SPIB CKS2 NIP7 MFGE8 SEL1L3 INPP4B ME1 HSBP1 MYL11 TPM2 MARCKSL1 ATF3 FGFR3
CEMIP GPNMB SPHK1 F2RL1 PHLDA1 CXCL3 ACP5 PDK4 HOXC6 MYBPC2 GIPC1 LY6D AKAP8L TWF2 ZNF430 CXCL13 INHBA SH3TC1 BCAS1 PHYH GSTP1 ABHD2 DOHH BCL3 MYOZ2
XPO7 KLK11 PRNP PTPRM SGCB H1-10 TRPM4 MALT1 PCNA LGALS4 PLPP2 RANBP1 UBE2S SELENOT ID3 RNPS1 PLEC SCAMP1 BHLHE41 NR1H2 TNNT3 SLC39A4 CIAO2B SOX9 KRT16
CXCL2 CHI3L2 PDZK1IP1 TNFRSF12A CD79A HIPK3 BIN1 TIMM17B CRCT1 IFRD2 TUBD1 HS3ST1 EEIG1 ANKRD2 APOLD1 RAB32 PDLIM3 ZBTB16 TSPYL5 NRCAM SREK1IP1 SLC16A6 KIF5B KCNE4 ATP1B3
TSPAN8 PTMS GMDS H2BC5 PPP1R16B CD9 RIN2 CD1E COX6A2 MAGEA12 NUSAP1 SGK1 MSRB2 LACTB2 TRIM16 CENPB FDXR SELENOW CYCS TANK LMNA CLDN5 SMOX TIGAR

Decreased expression (250):
GNAS, STK10, JCHAIN, TNFSF10, CEACAM6, MECOM, TACSTD2, MUC4, PTGIS, ASS1, TFPI2, FRZB, LMO3, CASP10, EGFL6, PDGFRA, GPM6B, CENPE, MEIS2, SCGB2A1, ADI1, IRS2, SLPI, SCGB2A2, ITGAM,
NVL, FEZ1, CTSK, VCL, ABCA8, SCGB1A1, IFIT1, VTCN1, LAMA4, IFITM1, GJA1, GRB7, ZNF395, SOX11, SFTPA2, DPYD, DCN, MOXD1, CEACAM7, CEP15, ADH1B, EFEMP1, SCGB1D2, CARD8, PBX1,
SMARCA1, NID1, GOLM1, COLEC12, MEOX2, IDH1, CSAD, PTGER4, NID2, FBN2, CYP1B1, HOXB2, IFITM3, ARMCX2, CXCL14, SERPINF1, ECM2, COL21A1, OLFM4, CDO1, ARNT2, ELOVL5, TARBP1, RCAN2, PAPSS2,
PGAP3, IFI44L, CRISP3, SKP2, GAL, TJP2, ADGRA2, CP, PRPF4, MFAP4, COL4A5, ANOS1, SLC15A2, TWIST1, FGR, LOXL1, STON1, SFTPC, DROSHA, CFH, C14orf132, NCKAP1L, FASN, RUFY2, FOXG1,
CD302, SERTAD2, FNBP1, LRIG1, EFNA5, MPDZ, FAM3C, LPCAT1, MAN1C1, B4GALT5, FXYD3, MMP10, BIN2, RAD23B, CAPZB, ANXA6, COL5A2, COL3A1, SYT17, LAIR1, ADORA2B, DPP4, ENTPD1, CX3CR1, CD93,
GIMAP4, MLPH, IRAK3, SERPINB9, GNAQ, SDC1, KDR, PCOLCE, CADPS2, ZNF423, ZNF217, LRRN3, ANXA3, PBX3, TMC5, PDIA3, PHF20, SLC27A3, GPATCH8, PTN, PRDX2, WFDC2, FBLN1, MTARC1, ADH1C,
HABP2, MAP2K6, C4BPA, MS4A6A, ABCA5, TRIP13, CCNG1, SCUBE2, COL9A2, AQP9, AHCY, TMSB15A, SEMA3C, ZC3HAV1, PPIG, HSD17B6, DEFB1, SLC35E2B, CD300A, ARHGAP19, LGALS13, GOLGA8H, KANK2, SELENBP1, ALDH1A3,
PNMA8A, DEGS1, LRRC17, PLTP, AUNIP, TMEM131, ELMO1, IGFBP2, OLFML3, CRABP2, DCLK1, ORC1, OLFML1, GPC4, HOXD1, MMP7, CAMK2N1, NR2F1, PDZD2, CD99, SNCAIP, DAP, LCP2, GIMAP6, MXRA5,
CD53, NELL2, GLT8D2, ENPP4, CNN3, FCGBP, NCF2, RPL10, ZCCHC24, SLC38A10, SPON1, AHCYL2, GNE, ADGRA3, KCNS3, ACP3, SMARCC1, WLS, C1orf56, SREBF1, BPI, NCOA2, AOX1, TMEM35A, ARHGEF6,
OGN, THEMIS2, CHST15, SLC12A7, DEFA4, ACKR3, BLTP2, DENND3, CKAP4, CILP, ESR1, MYO1F, PIP5K1B, DCUN1D4, TPST2, MS4A12, MUC16, B4GALT3, CLC, SRGN, FBXW2, UGT2B17, GRP, CXADR, CBFA2T2
